Organism: Homo sapiens
Source: Harmonizome dataset Tahoe Therapeutics Tahoe 100M Perturbation Atlas
Set type: drug perturbation
Association: gene-drug perturbation associations by differential expression of gene following drug perturbation
Measurement: gene expression by RNA-seq

Increased expression (100):
- CTNNB1 (catenin beta 1)
- SEMA3B (semaphorin 3B)
- CCNL1 (cyclin L1)
- ZNF292 (zinc finger protein 292)
- FXR1 (FMR1 autosomal homolog 1)
- SLC20A1 (solute carrier family 20 member 1)
- NAMPT (nicotinamide phosphoribosyltransferase)
- PPP1R15A (protein phosphatase 1 regulatory subunit 15A)
- MKLN1 (muskelin 1)
- USP3 (ubiquitin specific peptidase 3)
- LUC7L3 (LUC7 like 3 pre-mRNA splicing factor)
- PABPC1 (poly(A) binding protein cytoplasmic 1)
- HSP90AB1 (heat shock protein 90 alpha family class B member 1)
- MATR3 (matrin 3)
- DYRK1A (dual specificity tyrosine phosphorylation regulated kinase 1A)
- SNX9 (sorting nexin 9)
- ITGB1 (integrin subunit beta 1)
- NCKAP1 (NCK associated protein 1)
- NPM1 (nucleophosmin 1)
- TMSB4X (thymosin beta 4 X-linked)
- VMP1 (vacuole membrane protein 1)
- HNRNPA2B1 (heterogeneous nuclear ribonucleoprotein A2/B1)
- CAPZA2 (capping actin protein of muscle Z-line subunit alpha 2)
- YWHAQ (tyrosine 3-monooxygenase/tryptophan 5-monooxygenase activation protein theta)
- KMT2E (lysine methyltransferase 2E (inactive))
- MTMR3 (myotubularin related protein 3)
- MYH9 (myosin heavy chain 9)
- UGCG (UDP-glucose ceramide glucosyltransferase)
- ELF3 (E74 like ETS transcription factor 3)
- RNF145 (ring finger protein 145)
- NPTN (neuroplastin)
- BHLHE40 (basic helix-loop-helix family member e40)
- FTH1 (ferritin heavy chain 1)
- RAD23B (RAD23 nucleotide excision repair protein B)
- ZFAND6 (zinc finger AN1-type containing 6)
- FMR1 (fragile X messenger ribonucleoprotein 1)
- OLA1 (Obg like ATPase 1)
- TRA2A (transformer 2 alpha homolog)
- AGFG1 (ArfGAP with FG repeats 1)
- EPS8 (EGFR pathway substrate 8, signaling adaptor)
- MEF2A (myocyte enhancer factor 2A)
- EEF2 (eukaryotic translation elongation factor 2)
- STT3B (STT3 oligosaccharyltransferase complex catalytic subunit B)
- WAC (WW domain containing adaptor with coiled-coil)
- CALM2 (calmodulin 2)
- RBM39 (RNA binding motif protein 39)
- TPM3 (tropomyosin 3)
- KDM6A (lysine demethylase 6A)
- TRA2B (transformer 2 beta homolog)
- EWSR1 (EWS RNA binding protein 1)
- HNRNPU (heterogeneous nuclear ribonucleoprotein U)
- CRY1 (cryptochrome circadian regulator 1)
- LMTK2 (lemur tail kinase 2)
- USP6NL (USP6 N-terminal like)
- ANKRD28 (ankyrin repeat domain 28)
- FOXJ3 (forkhead box J3)
- PNN (pinin, desmosome associated protein)
- RAB1A (RAB1A, member RAS oncogene family)
- RTN4 (reticulon 4)
- ARGLU1 (arginine and glutamate rich 1)
- MIER1 (MIER1 transcriptional regulator)
- RAB18 (RAB18, member RAS oncogene family)
- TFG (trafficking from ER to golgi regulator)
- TCERG1 (transcription elongation regulator 1)
- MARCHF6 (membrane associated ring-CH-type finger 6)
- TOP2B (DNA topoisomerase II beta)
- PELI1 (pellino E3 ubiquitin protein ligase 1)
- AFDN (afadin, adherens junction formation factor)
- HNRNPA1 (heterogeneous nuclear ribonucleoprotein A1)
- HNRNPA3 (heterogeneous nuclear ribonucleoprotein A3)
- DSPP (dentin sialophosphoprotein)
- ZFAND3 (zinc finger AN1-type containing 3)
- SET (SET nuclear proto-oncogene)
- ZNF148 (zinc finger protein 148)
- EEF1A1 (eukaryotic translation elongation factor 1 alpha 1)
- HSPA8 (heat shock protein family A (Hsp70) member 8)
- CNOT4 (CCR4-NOT transcription complex subunit 4)
- LRRFIP2 (LRR binding FLII interacting protein 2)
- TEX10 (testis expressed 10)
- GARS1 (glycyl-tRNA synthetase 1)
- ATP13A3 (ATPase 13A3)
- CCNT2 (cyclin T2)
- RAD21 (RAD21 cohesin complex component)
- BCLAF1 (BCL2 associated transcription factor 1)
- KPNA1 (karyopherin subunit alpha 1)
- ACSL3 (acyl-CoA synthetase long chain family member 3)
- SFPQ (splicing factor proline and glutamine rich)
- SMG7 (SMG7 nonsense mediated mRNA decay factor)
- FNBP1L (formin binding protein 1 like)
- VEGFA (vascular endothelial growth factor A)
- UBA6 (ubiquitin like modifier activating enzyme 6)
- PPP1CB (protein phosphatase 1 catalytic subunit beta)
- PPME1 (protein phosphatase methylesterase 1)
- GNA13 (G protein subunit alpha 13)
- ADAM17 (ADAM metallopeptidase domain 17)
- MKRN1 (makorin ring finger protein 1)
- XPO1 (exportin 1)
- SF1 (splicing factor 1)
- EIF4B (eukaryotic translation initiation factor 4B)
- UBE2E1 (ubiquitin conjugating enzyme E2 E1)

Decreased expression (100):
- GAPDH (glyceraldehyde-3-phosphate dehydrogenase)
- FTL (ferritin light chain)
- MAML2 (mastermind like transcriptional coactivator 2)
- NFAT5 (nuclear factor of activated T cells 5)
- TMSB10 (thymosin beta 10)
- AGAP1 (ArfGAP with GTPase domain, ankyrin repeat and PH domain 1)
- RPLP1 (ribosomal protein lateral stalk subunit P1)
- SDK1 (sidekick cell adhesion molecule 1)
- EHBP1 (EH domain binding protein 1)
- PTMA (prothymosin alpha)
- RPL35A (ribosomal protein L35a)
- EGR1 (early growth response 1)
- NCEH1 (neutral cholesterol ester hydrolase 1)
- HM13 (histocompatibility minor 13)
- ZBTB20 (zinc finger and BTB domain containing 20)
- RPL23 (ribosomal protein L23)
- CEMIP (cell migration inducing hyaluronidase 1)
- ZMYND8 (zinc finger MYND-type containing 8)
- BCL2L1 (BCL2 like 1)
- SMURF2 (SMAD specific E3 ubiquitin protein ligase 2)
- HSPA5 (heat shock protein family A (Hsp70) member 5)
- ACTG1 (actin gamma 1)
- IMMP2L (inner mitochondrial membrane peptidase subunit 2)
- RPLP2 (ribosomal protein lateral stalk subunit P2)
- SLC12A2 (solute carrier family 12 member 2)
- VCL (vinculin)
- RPS19 (ribosomal protein S19)
- GMDS (GDP-mannose 4,6-dehydratase)
- RPL31 (ribosomal protein L31)
- LDHA (lactate dehydrogenase A)
- PCSK5 (proprotein convertase subtilisin/kexin type 5)
- GNAS (GNAS complex locus)
- PMEPA1 (prostate transmembrane protein, androgen induced 1)
- TPT1 (tumor protein, translationally-controlled 1)
- RPL28 (ribosomal protein L28)
- STAT1 (signal transducer and activator of transcription 1)
- RPS8 (ribosomal protein S8)
- RPL12 (ribosomal protein L12)
- CUX1 (cut like homeobox 1)
- NEBL (nebulette)
- RPS6 (ribosomal protein S6)
- LOC102724023 (glutamine amidotransferase class 1 domain containing 3B)
- SERPINE2 (serpin family E member 2)
- MGAT5 (alpha-1,6-mannosylglycoprotein 6-beta-N-acetylglucosaminyltransferase)
- RPS25 (ribosomal protein S25)
- HSP90B1 (heat shock protein 90 beta family member 1)
- ROCK2 (Rho associated coiled-coil containing protein kinase 2)
- MYO1E (myosin IE)
- ZSWIM6 (zinc finger SWIM-type containing 6)
- GOLGB1 (golgin B1)
- CDK13 (cyclin dependent kinase 13)
- FNDC3B (fibronectin type III domain containing 3B)
- IER3 (immediate early response 3)
- PARP14 (poly(ADP-ribose) polymerase family member 14)
- PTPRN2 (protein tyrosine phosphatase receptor type N2)
- RPL19 (ribosomal protein L19)
- RPL37A (ribosomal protein L37a)
- PPDPF (pancreatic progenitor cell differentiation and proliferation factor)
- IFITM1 (interferon induced transmembrane protein 1)
- DLG1 (discs large MAGUK scaffold protein 1)
- RPS21 (ribosomal protein S21)
- RPS13 (ribosomal protein S13)
- ZBTB38 (zinc finger and BTB domain containing 38)
- GCC2 (GRIP and coiled-coil domain containing 2)
- CTNNA2 (catenin alpha 2)
- NF1 (neurofibromin 1)
- NFIA (nuclear factor I A)
- PERP (p53 apoptosis effector related to PMP22)
- SOX4 (SRY-box transcription factor 4)
- EIF2S2 (eukaryotic translation initiation factor 2 subunit beta)
- RPS14 (ribosomal protein S14)
- ZNFX1 (zinc finger NFX1-type containing 1)
- SNTB1 (syntrophin beta 1)
- BBX (BBX high mobility group box domain containing)
- EIF2AK2 (eukaryotic translation initiation factor 2 alpha kinase 2)
- PTPRK (protein tyrosine phosphatase receptor type K)
- SLC38A1 (solute carrier family 38 member 1)
- EPB41L1 (erythrocyte membrane protein band 4.1 like 1)
- PCLO (piccolo presynaptic cytomatrix protein)
- TNFRSF21 (TNF receptor superfamily member 21)
- LPP (LIM domain containing preferred translocation partner in lipoma)
- TAS2R14 (taste 2 receptor member 14)
- FRMD5 (FERM domain containing 5)
- PATJ (PATJ crumbs cell polarity complex component)
- ASAP1 (ArfGAP with SH3 domain, ankyrin repeat and PH domain 1)
- TGFA (transforming growth factor alpha)
- ABTB2 (ankyrin repeat and BTB domain containing 2)
- HDLBP (high density lipoprotein binding protein)
- LOC112694756 (uncharaterized LOC112694756)
- RPS11 (ribosomal protein S11)
- CPEB4 (cytoplasmic polyadenylation element binding protein 4)
- SP100 (SP100 nuclear body protein)
- RPL32 (ribosomal protein L32)
- TMEM123 (transmembrane protein 123)
- S100A6 (S100 calcium binding protein A6)
- RPLP0 (ribosomal protein lateral stalk subunit P0)
- RPS24 (ribosomal protein S24)
- NKD1 (NKD inhibitor of Wnt signaling pathway 1)
- NDRG1 (N-myc downstream regulated 1)
- RAD51B (RAD51 paralog B)

Gene set: Methyl aminolevulinate (hydrochloride)_SW1417
Methyl aminolevulinate (hydrochloride) perturbation in SW1417 cell line (Tahoe Therapeutics)
